# CPC019 PC3 24H-BRD-K90700939-10.0

Organism: Homo sapiens
Source: Enrichr library LINCS L1000 Chem Pert
Set type: genes differentially expressed after treatment with a drug or compound
Resource: https://clue.io/

Up-regulated or higher (7):
- ASRGL1 (asparaginase and isoaspartyl peptidase 1)
- DEFB1 (defensin beta 1)
- DOCK6 (dedicator of cytokinesis 6)
- GRID2 (glutamate ionotropic receptor delta type subunit 2)
- NPR2 (natriuretic peptide receptor 2)
- NR3C1 (nuclear receptor subfamily 3 group C member 1)
- SNCA (synuclein alpha)

Down-regulated or lower (12):
- KAZN (kazrin, periplakin interacting protein)
- ZNF512B (zinc finger protein 512B)
- NR4A3 (nuclear receptor subfamily 4 group A member 3)
- UBE3B (ubiquitin protein ligase E3B)
- DPY19L2P2 (DPY19L2 pseudogene 2)
- DSN1 (DSN1 component of MIS12 kinetochore complex)
- BATF (basic leucine zipper ATF-like transcription factor)
- APC2 (APC regulator of Wnt signaling pathway 2)
- TGFB2 (transforming growth factor beta 2)
- SMNDC1 (survival motor neuron domain containing 1)
- ZNF91 (zinc finger protein 91)
- DSG2 (desmoglein 2)
